Gene list: CPC017 A375 6H-thm-i-94-10.0
Species: Homo sapiens
Database: Enrichr library LINCS L1000 Chem Pert
Set type: genes differentially expressed after treatment with a drug or compound
Resource: https://clue.io/

Up-regulated or higher (97):
AAK1, ABL1, ACO2, ADAMTS8, AKR1C2, ALAS1, ALDH9A1, ALDOA, APAF1, APOE, ARHGAP28, ASRGL1, ATXN2L, AURKA, BATF, BSPRY, BZW1, C11orf71, C1QB, CA12, CAPN9, CASQ2, CCDC144A, CCDC59, CCKBR,
CCNA1, CD8B, CHRDL1, CLEC16A, CLEC1B, CNNM3, CNOT3, CNOT8, COPS8, CXCL3, CXCL5, CYP27A1, DICER1, DMAC2, DNAH3, DNTTIP2, DR1, DSG2, DST, EIF4B, ELK1, ETV2, FBXO42, FOSL2, FOXC2,
GADD45A, GAR1, GHR, GNAQ, GNB5, GRK6, GULP1, HESX1, HEY1, HSP90AA1, HSPH1, IFI44L, IGHM, IL13RA1, IL16, IL17RC, ITGB4, ITPK1, ITSN1, KAZN, KCNQ1, KLHL35, L1CAM, LDAH, LEPR,
MELK, MLLT11, MPIG6B, NAXD, NR0B1, NREP, NRP2, NUSAP1, OTUB1, PAGR1, PIN1P1, PLS1, PRCP, PVALB, RETREG2, SRCAP, STX1A, TAF7L, UCP3, VWA7, XK, ZNF586

Down-regulated or lower (52):
- HFE (homeostatic iron regulator)
- FASTKD2 (FASTK mitochondrial RNA regulator 2)
- FOXG1 (forkhead box G1)
- GAA (alpha glucosidase)
- DPH5 (diphthamide biosynthesis 5)
- TMCO1 (transmembrane and coiled-coil domains 1)
- FGA (fibrinogen alpha chain)
- ALX3 (ALX homeobox 3)
- PTPRJ (protein tyrosine phosphatase receptor type J)
- CTNND1 (catenin delta 1)
- PRDX6 (peroxiredoxin 6)
- ATP4B (ATPase H+/K+ transporting subunit beta)
- CEP76 (centrosomal protein 76)
- IFNA14 (interferon alpha 14)
- BHLHE40 (basic helix-loop-helix family member e40)
- NUDT21 (nudix hydrolase 21)
- GABRR2 (gamma-aminobutyric acid type A receptor subunit rho2)
- ACTR2 (actin related protein 2)
- RFX5 (regulatory factor X5)
- CENPS (centromere protein S)
- NOX4 (NADPH oxidase 4)
- FAM149B1 (family with sequence similarity 149 member B1)
- CALY (calcyon neuron specific vesicular protein)
- SH3BP5 (SH3 domain binding protein 5)
- ADRB3 (adrenoceptor beta 3)
- ACSBG1 (acyl-CoA synthetase bubblegum family member 1)
- JPT2 (Jupiter microtubule associated homolog 2)
- JMJD6 (jumonji domain containing 6, arginine demethylase and lysine hydroxylase)
- DDX3X (DEAD-box helicase 3 X-linked)
- PCM1 (pericentriolar material 1)
- LINC00574 (long independently transcribed non-coding RNA 574)
- MAPKAPK2 (MAPK activated protein kinase 2)
- HLA-DMA (major histocompatibility complex, class II, DM alpha)
- PRR15L (proline rich 15 like)
- IL4R (interleukin 4 receptor)
- PTPN1 (protein tyrosine phosphatase non-receptor type 1)
- SFN (stratifin)
- HRC (histidine rich calcium binding protein)
- TIMM9 (translocase of inner mitochondrial membrane 9)
- BIRC3 (baculoviral IAP repeat containing 3)
- BBIP1 (BBSome interacting protein 1)
- H3C8 (H3 clustered histone 8)
- GHITM (growth hormone inducible transmembrane protein)
- DMAC2L (distal membrane arm assembly component 2 like)
- CLN3 (CLN3 lysosomal/endosomal transmembrane protein, battenin)
- CADM4 (cell adhesion molecule 4)
- AP1M2 (adaptor related protein complex 1 subunit mu 2)
- CYP2A7P1 (cytochrome P450 family 2 subfamily A member 7 pseudogene 1)
- FHL2 (four and a half LIM domains 2)
- ABHD6 (abhydrolase domain containing 6, acylglycerol lipase)
- RUVBL1 (RuvB like AAA ATPase 1)
- DNAJC4 (DnaJ heat shock protein family (Hsp40) member C4)
